Organism: Homo sapiens
Source: Enrichr library LINCS L1000 Chem Pert
Set type: genes differentially expressed after treatment with a drug or compound
Resource: https://clue.io/

Up-regulated or higher (32):
MUC16, PRUNE2, DHCR24, GADD45B, FAS, NFIL3, STX1A, HMGCS1, EMX2, KLF6, FADS1, INSIG1, SCD, PMAIP1, XYLT1, COQ8A, CST3, PCSK1, SELENOP, FADS2, GRIA2, ANGPT1, LDLR, BHLHE40, ENPP2,
SST, RPS4Y1, BEX1, LAMA3, SNAP25, PLPP3, CEBPB

Down-regulated or lower (48):
KRT18, RRS1, ECM1, CDC25A, IGL, SLC12A2, DACH1, MYB, ADD3, NAT1, GREM1, SOX9, RHOBTB3, AREG, VTCN1, DYNLT1, GATA3, COL8A2, COL10A1, COL11A1, OLFM4, REEP1, PLIN2, JCHAIN, ID3,
TSPAN13, HES1, SPP1, SULF1, FBP1, PXDN, DICER1, CHI3L1, CD24, CSRP2, MMP12, SPARC, PEX11A, GSTM3, FABP5, HMGCS2, WASHC4, MXRA7, XIST, ANXA3, PRKAR2B, ARHGDIB, GATM

Gene set: LJP006 MDAMB231 3H-JW-7-24-1-3.33
